K562 CYC116 1ΜM 24H
Homo sapiens, Enrichr library Sciplex Drug Perturbation Signatures 2025

Set type: genes differentially expressed after treatment with a drug or compound
Resource: https://jaspar.elixir.no/

Up-regulated or higher (498):
MUSK, TMEM156, ZNF407, UBXN4, TMEM161A, GSE1, PRKAR2A, SERPINH1, WEE1, BCL2L1, GHITM, TRAPPC9, CPED1, DHX9, PDLIM5, HERC2, ABHD2, CAPZB, ATP6V0B, CMIP, ABI1, SKIC3, NFATC3, SKIL, AP1B1,
STXBP5, VPS41, CNOT4, PRIM2, ZNF808, DPF2, RABGAP1L, DDX52, SMYD2, PDZD8, VCL, RABL6, GTF2H1, LONP1, PXDN, SRGN, ATP9B, UBE2L3, FAM178B, ELOVL7, CYRIB, CCDC91, ST6GAL1, GPR158, RPS5,
YTHDF3, CDC73, RNF130, ATP13A1, GTF2I, ARHGAP6, TAOK1, SCG3, C2CD3, SMAD6, APLP2, USP48, PDSS2, HDAC8, AGPAT5, CDK6, ITPR1, RPL8, SRPK2, HNRNPA1, NR2F2, RTN4, GRTP1, FBXL20, PFN1,
TRIM56, PMEPA1, ACD, DNAJB14, NIPSNAP2, MYO9B, ST3GAL2, NEMF, JARID2, SERTAD2, TCF20, DNAJC1, TMCO1, PRKD2, KIAA1958, HBA2, RNF213, SIN3A, EML2, SH3KBP1, TTBK2, TRPS1, EHBP1, PTPN7, ZNF143,
NRDC, LAMP2, LYN, PRIMPOL, EIF3H, UHMK1, TEX15, ATP2B1, RYBP, HSP90B1, KDM2B, KDELR2, DLGAP5, SSBP3, TSEN2, EXO1, DOCK9, HMMR, CMC4, MANBA, DECR1, RANBP10, AZIN1, RHOH, INSIG1,
ZMYM4, PHTF2, MYEOV, ARB2A, TRPC4AP, WDR44, STK11, DDI2, SNX25, CYTH3, BTBD7, MAN2A1, ASPH, LRP10, STON2, AAGAB, NSD3, ANK3, NOL8, ASXL2, MAN1A1, CPEB4, CDK5RAP2, DIAPH1, INO80,
SAMD4B, RPL37A, THOC2, SQLE, PLA2G12A, MAPK8, FOXJ3, XPOT, TBC1D5, SLC30A9, YES1, LPCAT3, MLLT10, HSF1, ELL2, INVS, RNF19A, CEP128, DCHS2, STIM1, DROSHA, AMFR, KIF2A, TBC1D22B, DIDO1,
PSMA1, PPP1R3E, ACVR1B, PHF20, HP1BP3, TPR, DPP8, TMEM167A, GLG1, UAP1, ASH2L, PIBF1, RSL24D1, UBA2, VWDE, TMEM217, IRF2BP2, ARID1B, UBE3C, VPS13D, GATAD2B, KCNQ5, NASP, CPPED1, MRTFA,
RBBP7, EVI5, DHRS3, MBOAT7, RLF, TRIP11, CFAP161, MAPK1, FBXL17, MELK, PKP4, VPS13A, BAIAP2L1, SMYD4, FNBP4, ZNF431, HUWE1, MPV17, PHTF1, NUFIP2, ACTN1, NETO2, ATF7IP2, DDOST, PTER,
ZFAND6, TPK1, TLK1, WNT5B, RNF138, RPRD1B, MCFD2, SDCCAG8, RPLP0, SNX3, NUDT3, MSI2, GMNN, LATS1, PTH2R, EMSY, PIGL, GALNT11, CDKAL1, TNFRSF1A, KEL, MSN, ATG9A, KARS1, SPIDR,
HPS3, NEK7, GRAMD4, TIMCC, PHACTR2, SLMAP, GMDS, RUNX1, CENPK, MECP2, CLYBL, SESN2, PPP1R12B, PRKN, AMMECR1, MAP4, VEPH1, AK3, CALR, GNAQ, SQSTM1, FARS2, GMPR, ZNRF3, SORBS1,
CTDSPL2, DBF4B, GALNT5, ICE2, STEAP1B, PHKB, PRKCB, TNFAIP8, BCAT1, FDFT1, BABAM2, ELF2, HSPG2, STRN3, TRAK1, CHST11, AQR, TIMM23B, EXOC6, SSR2, SLC25A37, TSPAN14, RHAG, JTB, POLK,
USP6NL, SCYL1, DMD, GOLIM4, SERP1, FBL, FTL, ASB7, CANX, G3BP2, UQCRH, RAB3GAP1, TAOK3, SYNCRIP, GAPDH, PCDH9, SMARCC1, CENPC, GDF15, PGK1, RPF2, CDK19, ENSA, NDC80, MPP2,
RBBP6, RSL1D1, CNKSR3, CAVIN1, TOM1L2, PRPF40A, MARK4, ARHGAP18, AFF1, CALN1, UNC13D, IL16, SON, ELP4, TMEM164, TASP1, SAMD4A, UBE2K, LMBRD1, DTL, TFRC, TAF1, VOPP1, RIOK3, DGCR8,
PPFIA1, MYO19, EGLN3, RPL29, SMIM8, ANO10, IGF2BP1, MATR3, PLCL1, ZER1, KIF4A, SMIM44, GLYAT, LIMD1, FAF1, MTIF2, NUP214, PTPN4, DEPDC5, STAM, ESYT2, MEIS2, CENPB, ITFG1, BUB1,
MRE11, FHIT, ABHD3, KIF13A, PRKCA, LMBR1, CABIN1, OXCT1, BCR, HDAC1, GTF2IRD1, SUCO, IQSEC1, RNF24, WT1, EGFL7, EHMT1, PIK3CB, ATP5MC3, CDC42BPA, CNOT2, RPS8, XIAP, SUSD6, RPL32,
SGO1, CBFB, SNX29, SRGAP2, PSMF1, PTK2, TOX4, LIMS1, CBL, TTF1, HIP1, XRN1, MEGF9, TXNRD1, AIG1, ANLN, TBL2, SCD, MAP4K3, DYNC2I1, MED15, SNX9, RPL18, RIPK1, QSER1,
SRSF10, FYB1, SPPL2B, TRIM24, HERC4, LRP6, VPS13B, SFTPA2, ACER3, RDX, RPS18, SNX6, HOOK2, GRB10, MEF2C, CDCA2, RPS25, KCNK1, MRPL1, MARCHF3, CMBL, ATP6V0A1, CCDC12, GALNT10, TCTN3,
ATG10, MINDY2, USP34, PLS1, KEAP1, MBNL1, LYL1, ASCC1, ACBD6, MED13, FBXO17, NEDD8, INTS7, NIPBL, RAI14, RBM28, RXYLT1, NR6A1, CEP250, SLC27A2, FBXL13, MICAL3, MYADM, CLSPN, FAM193A,
DIMT1, ARHGAP25, OSTM1, MEIOB, GATD1, PPARGC1B, KANK2, DNMBP, NEBL, SLC23A1, LAPTM5, RPLP1, PDCD6IP, GTF2H3, TXNDC12, RIPOR3, TUSC3, SMARCA4, GARRE1, PCYT1A, NIPA1, RPS6KA5, CARD11

Down-regulated or lower (498):
PDE3B, UBL4A, RABEPK, USP20, AKR1A1, PRMT3, SEC31A, ABCC4, IARS2, CNOT1, ZC3HAV1, LARP4, UBE2B, AARS1, TMCC1, SRMS, SCN9A, EEA1, MDN1, ILF3, CBX5, ANK1, USP12, SLC39A11, USP7,
ZNF398, SLC38A10, ORC5, MCM10, SAFB2, CEP350, POM121C, HNRNPD, TMEM273, SUPT20H, MTRFR, CR1L, UBTF, SPG11, IGFBP5, PITX1, RAPGEF2, XPR1, LARP1B, ABCD3, STAT3, HBG2, RBM14-RBM4, SEC24D, MED13L,
WDR7, RNF41, PTPN1, UBE2E1, FAM13A, HSPA9, SETD5, DCP1A, RAD9A, AHDC1, WNK1, CDC14A, PAN3, ABL2, CREB3L2, PUM1, ZNF638, EIF5B, STT3B, RANBP9, ACACA, PACS1, SGMS1, SF3B2, WDPCP,
OGDH, SLC25A21, TYW1, SUZ12, PRRC2C, ROCK1, TOP2A, TRAPPC8, TMOD3, RPS6KC1, LRBA, SMIM14, ATXN7L1, MYCBP2, SKA2, ATP6V1E1, HMGCS1, SRRM2, PLAGL1, RHOBTB3, DNAJC16, EIF3I, FDPS, MLXIP, SF3A3,
BCOR, TUBA1C, ATAD2B, NVL, PRKDC, DENND4C, TAC4, CDC42SE2, SLC38A6, GPATCH2L, SMAD5, FNDC3B, SCAI, PIP4K2A, PAPSS1, ATP5F1B, LUZP1, POLR3A, HDAC7, PEX14, MARCHF6, DDX24, EIF1, MAP3K4, CSMD1,
HNRNPA3, GDNF, PA2G4, URB2, COA7, TBCA, BICRAL, YARS1, ABCB7, ITFG2, PRMT7, SEPTIN6, KLHDC10, UBR3, SPPL3, VAPA, SLC1A5, NR3C1, COMMD10, KANSL1, ANP32B, TRAM1, CBFA2T3, MACF1, CD2AP,
DIAPH3, PI4KB, BCAS3, FUBP1, RABEP1, CNNM2, GGA2, ACTN4, ZFR, GALNTL6, AGFG1, IPO7, IGF1R, DNAJC2, GOLM2, ATP5MC2, TSPAN5, ANXA7, PLEC, KRIT1, ECPAS, YIPF4, IMMP2L, CCDC88A, WDR37,
TIMELESS, LRRC61, MPZL1, BZW2, RFX3, RNF115, SCAF8, UBAP2, METTL8, DDX17, PIK3C2A, ZNF146, PITPNA, POLA1, EFCAB10, TBC1D20, RORA, WASL, EPS15, UPF1, NFX1, CDC123, ANKRD11, EIF4B, TNRC6B,
GOLGA2, KLHL24, PITPNB, ARHGAP11B, OCIAD1, CATSPERB, RBM25, H2AZ2, JPT1, THSD4, ATL2, FOXK2, SANBR, GLUL, AP1G1, RPS6KA3, GAPVD1, AP2A1, CTNNAL1, ENO1, PUM2, COPS3, DHDDS, ESRRB, NCR3LG1,
SPTBN1, RNF157, PRKCI, EZH2, CAMK2G, EXOC4, CAPNS1, MTA3, ERGIC1, SEC13, CKAP5, WDHD1, OSBPL8, SOX6, METAP1, TBL1XR1, NAP1L1, CENPE, COA1, HCFC1, NFXL1, TUBB, RCOR1, PTPRJ, TPP2,
CHD4, ACTR3, RBBP4, ZFAND3, KRT8, KMT2A, SLC6A8, CLASP2, MAN1A2, LARS1, RPL7, TUBA1B, PJA2, NF2, METTL15, SETD3, GORASP2, CREBBP, XBP1, HEATR1, LRRC4B, RPS3, NDUFS1, MRTO4, REV3L,
PTGES3, WDFY2, TRIM33, NPTN, NQO2, GABRG3, SND1, JMY, GABPB1, MZT2B, ZNF429, CISD1, TTI1, SNRNP200, KLHL5, TRA2A, DNA2, SLC38A1, ARID1A, LRRFIP2, CTSB, PAICS, CLSTN1, PKIB, PTPRA,
PRPF3, NMD3, BRIP1, IPMK, LARS2, ELOF1, HIVEP1, CTCF, ATAD5, NOL9, PPARD, CPSF7, MCM7, TASOR2, FRRS1, SATB2, RDH11, TBCD, INTS9, XPO1, PRPSAP2, UBR2, PPIA, SMYD3, GFOD1,
EFTUD2, FBXW7, GLRX3, CTBP2, MRPS18B, TGFB1, YME1L1, GPATCH8, RPS6, MCM4, GBE1, MDM4, LLGL2, PPIP5K2, RUVBL2, MTDH, SMC3, TMEM184B, VPS35, MSL2, KCMF1, UBN2, POTEF, ANKIB1, STX5,
NT5DC3, GATA3, RRP15, ADAMTS3, USO1, MYO18B, STARD4, CRKL, SKP1, MYH10, CDC27, ACSS2, GIGYF2, ITM2B, MOB1A, TNIK, CD46, MAP7, ASPM, RPS7, SLC35D4, NBEAL1, MTR, LSM14A, DNAJC5,
SNX14, PRKCSH, PKM, FRMD8, STAU1, CDK8, ATF5, ELOVL6, MOB1B, TPM3, H3C4, TYMS, ERP44, DDX54, RO60, COMT, PI4KA, EPRS1, MMAB, RPL6, UBE2R2, PUS7, H4C3, ZCCHC7, FAM171A1,
RTN3, PKN2, DNAJC11, REST, PPM1G, PHC3, ARL15, EIF2B3, JMJD1C, KMT5A, INTS11, SMARCC2, MIA3, PPP2R2A, VEZT, MAP4K4, ARTN, BRAF, GSPT1, SLC7A6, ICE1, ST8SIA6, HSPB1, KDM3A, EIF4E,
COG4, CERS6, FOXK1, HSP90AA1, TIAM2, TFCP2, USP32, ACAP2, HMBOX1, TMEM41B, DAND5, NAA50, PPP4R3A, DYNC1H1, ABL1, CATSPER2, G3BP1, DNAJC21, CLTC, TNPO2, LTBP1, RACK1, FOXN2, EIF3M, UBE2N,
LRP12, CBR4, SHPRH, RREB1, POLR2A, TNPO3, PSMD2, ZBTB38, HECTD4, ABCC5, LBR, WARS1, NUP160, RNF168, RAP1A, TMEM135, YWHAE, ZFPM1, AHCYL2, TENM1, RSRC1, LDLR, SLC20A2, HSPH1, TMEM131,
RFX7, KIF5B, BCAT2, VPS45, FYN, MTHFD1L, ADNP, CAPN7, POLH, SGTA, ARHGAP1, GTF2F1, SETD2, HSP90AB1, PSMB1, ZSCAN5A, PIP5K1B, UCHL5, MRPL13, RPS12, PTPN12, RNASE3, PITRM1
